Organism: Homo sapiens
Source: Enrichr library RNAseq Automatic GEO Signatures Human
Set type: genes differentially expressed between conditions of a GEO RNA-seq study

Up-regulated or higher (250):
AARS1, ABHD15, ACOT7, ACOX2, ACTG1, ACTG1P9, ACTR1B, ADISSP, AFF3, AGFG1, AHSA1, AIMP2, AK5, ALDH1B1, ALDOA, ALKBH2, ALPK2, APEH, ARHGDIA, ARSB, ATAD3A, BCL2L1, BDNF, BRI3BP, C8orf82,
CA9, CAPG, CAVIN1, CCDC107, CCDC124, CCDC86, CD44, CDC42EP3, CDK19, CDK4, CEND1, CHST2, CLEC3B, CLIC1, CLMP, CNDP2, CNPPD1, COL4A2, COTL1, CPT1A, CRIM1, CSPG4, CTPS1, DALRD3, DCBLD2,
DCTPP1, DDX28, DESI1, DGCR6L, DMBT1, DOHH, DPF3, DUSP3, DVL1, EEF1E1-BLOC1S5, EGLN3, EIF1AD, EIF5A, EIF6, EMD, ENDOG, ENO1, EPHA2, EREG, ETHE1, ETV4, EVA1C, EXT1, FAM234B, FAM89B,
FDXR, FGF1, FHL2, FIBP, FN1, FOXC2, FRY, FTSJ1, GABRQ, GADD45A, GADD45GIP1, GAMT, GAP43, GAPDH, GAPDHP40, GAPDHP44, GAPDHP60, GAPDHP63, GAPDHP65, GAPDHP68, GAPDHP69, GAPDHP72, GDNF, GIPC1, GLDC,
GNAZ, GNB4, GRB14, GRHPR, H2AX, H2BC9, HAGH, HAGHL, HMGA1, HMGN3, HSD3B7, HTRA1, IGFBP1, IGFBP3, IMP4, IRS1, ISM1, ITGB3, JPT1, KCNG1, KCNS3, KIF3C, KLF16, KRT33B, LAMTOR1,
LANCL3, LBH, LDLRAD3, LGALS1, LRRC15, MAP6, MAPKAPK3, MARCHF3, MARS1, MDGA1, MECR, MFSD2A, MICAL2, MICOS13, MIF, MIR1915HG, MPC2, MPP4, MRPL4, MRPS12, MRPS34, MSN, MT1L, MTLN, MUC13,
MZT2A, NAA10, NCEH1, NDUFAF3, NDUFAF8, NDUFB8, NFKBIB, NME3, NT5E, NUDT8, NUPR1, ODC1, PAPPA, PCDH7, PCK2, PGAM1, PGAM4, PGP, PHLDA3, PLAU, PLK3, PNPO, PREP, PROCR, PRXL2B,
PSAT1, PSMA7, PSMD9, PTBP3, PYGL, RAC3, RANBP1, RANGAP1, RAPH1, RBM14, RGMB, RHOB, RNASEH2A, RP11-159J3.1, RP11-193H5.2, RP11-346M5.1, RP11-514O12.4, RPL13P12, RPL8, RPS6KA4, RPSAP52, SAC3D1, SCO2, SDC1, SEMA7A,
SERPINB7, SGTA, SLC25A10, SLC5A6, SLC7A11, SNRPB, SNU13, SP6, SPATS2L, SPTLC3, SSNA1, SYNDIG1, TAF10, TBCB, TBX2, TEAD4, TESK1, THAP4, THEM6, TIMM13, TIMM50, TK1, TMEM120A, TMEM158, TMEM171,
TMEM191A, TMEM223, TMEM47, TMOD2, TMSB10, TNPO2, TPI1, TRAP1, TRIB3, TRNP1, TSEN34, TSPAN4, TSPO, TUBA1B, TUBB4B, UBASH3B, UBE2C, UBE2J2, UCP2, URGCP-MRPS24, VKORC1, WDR54, YRDC, ZNF593, ZNRD2

Down-regulated or lower (250):
ZBTB44, AC011043.1, FPGT-TNNI3K, ACSL5, CENPB, ATM, DDX60L, KBTBD6, ZBTB25, NFATC2, IL7R, LRRFIP1P1, PRICKLE2, CEP170P1, AKT3, P2RY1, EDRF1, TMTC1, PELI1, TTBK2, TSPYL2, ZFAND1, VN1R108P, KLHDC1, PABIR3,
C1QTNF6, GPRC5B, MLXIPL, TMC4, ZNF441, BAZ2B, NLK, ZHX1, SPRY3, HES1, GXYLT2, SH3YL1, TCF4, CSRNP3, H2BC5, GBP4, TRMT10A, DZIP3, WDPCP, MARCHF1, SREK1, ZNF585A, ZNF467, P2RX1, EPC2,
GMNC, H2BC21, CENPC, ECI2, HTATSF1, RP11-1070B7.1, WDR17, C21orf91, RP11-15J10.8, FSIP2, PLXNC1, CSMD1, CDR1, ALPK1, C5AR1, COMMD8, IL15, ZIC4, LDAH, VAMP3, KCNE3, C8orf44, SGMS2, ZNF112, RPAP2,
KRIT1, LIMCH1, INTS6L, PLEKHA1, HOXD1, KLHL24, OTUD1, GALNT4, HMGN5, KCNN3, SLC16A10, NF1, RP11-515E23.1, LMLN, CMB9-22P13.1, RBMS2, PPWD1, FIGN, RALGPS2, GDF9, TMEM135, TSC22D2, TLR1, GBP2, UBE2V2,
LRRC37A17P, FCGR2A, KCNIP4, KANK2, ZNF37BP, MAP3K9, CEP44, PPT1, RBM41, NBPF3, STRN, OTOGL, NXF3, BRAF, TRIM52, PDE4A, TEX35, ZBTB37, ZBED6, CHI3L1, MYH10, MTMR3, TBC1D8B, TSPAN19, GRM1,
OLAH, ERLIN2, BNC2, KLHL15, MYRF, HDAC1, SAMD13, MBTD1, PRKG1, CCDC146, RP11-849F2.7, PCDHGB7, PCDHB15, JARID2, PCDHGB2, ZFP62, ZSCAN30, COQ8A, ZNF233, IGSF10, HSPA2, PLS1, IFITM3, ANKRD50, MTRF1,
FGF2, ANP32B, KLHL8, RUFY3, ZNF546, FRK, RP5-1021I20.4, RAB12, AHI1, SSH1, SUDS3, CHRM2, TRPM8, SPATS2, PBRM1, VPS45, PLAC1, CD53, LIPC, TMEM212, LBR, AVL9, SLC25A44, IL23R, CCT6B,
COQ10A, MYH15, B3GAT2, TBC1D32, ARHGAP28, SLFN11, PCDHGA3, ETS1, MAPK14, ZNF433, KAT2B, ZNF814, DENND2B, ARMH1, RP11-561B11.2, ZNF224, AGL, SCN3A, PHAF1, RP11-514P8.7, PDE7A, BRWD3, EBI3, ONECUT2, CRYZL1,
OVOS2P, ZNF608, REL, MAF, ZNF117, MAP3K8, PPARGC1A, ZNF518A, STX3, SPTBN2, IREB2, ZC3H11A, FAM20C, C6orf89, UBXN2B, SLC47A1, CFAP91, ZNF788P, BLOC1S5-TXNDC5, ZNF385B, MTERF2, CREBL2, PPP2R1B, KCTD7, SATB1,
ARL17B, N4BP2L2, GREB1, HMGN2P46, GTF2IP4, MARK3, ATOSA, BMP2K, CACNB4, SAXO2, SUGT1, TMEM161B, FMNL1, FKTN, TES, PROX1, ACVR1C, FMR1, LEO1, IL1R2, CASP1, CFI, CDON, ERCC6, ZNF614

Set: U87Mg Glioblastoma Shrna-Mediated Trim52 GSE107932 1
Study: GSE107932
